# Pre-Adipocyte Indoxyl Sulphate Ldl GSE152724 5

Organism: Mus musculus
Source: Enrichr library RNAseq Automatic GEO Signatures Mouse
Set type: genes differentially expressed between conditions of a GEO RNA-seq study

Up-regulated or higher (250):
Cisd3, Ebpl, Rps13, Rtraf, Crat, Mrps18c, Rpl14, Naca, Apoc1, Gatc, Plvap, Gipc1, Copz2, Atp1a2, Rps12-ps3, Sgf29, mt-Nd4, Timm8a1, Tmem147, Impdh1, Pgrmc2, Brk1, Reep6, Pla2g12a, mt-Nd2,
Rpl13, Miga1, Sh2b2, Ufc1, Atp5mj, Tma7, Wfdc12, Tmbim4, Erdr1x, Gm5436, Rtn3, Rps11, Ddah1, Rnaset2a, Snrnp70, Marchf5, Ube2m, BC004004, Rpl10, Ube2r2, Mocs1, Spcs2, Cep131, Mrps17, Ung,
Cwf19l1, Rplp2, Psma6, Dnajc15, Pdap1, mt-Nd6, 2300009A05Rik, Mrps34, Dusp22, Ephx2, Rhot2, Pigl, Txn1, Cnbd2, Gm3052, Hbs1l, Mrpl51, Pnrc1, Rps8, Chn1, Fkbp2, Gpd1, Gpt, Dpagt1, Rfng, Mrps15,
Gchfr, Wdr46, Vegfb, Parl, Emg1, Ltc4s, Mtch2, Hnrnpab, Itpk1, Txnl4a, Hnrnpa0, Arpc2, Hspe1, Cnih1, 2310061I04Rik, Pfdn6, Pyurf, Stradb, Eif1ad, Arpc5l, Aqp7, Trir, Qdpr, Atp5pf, Ndufv3,
Atp5mc1, Cactin, Rab5if, Cyb5r1, Ddt, Cox18, H2bc24, Ube2f, Ndufa6, Plp2, Gm10420, Fcor, Zfp560, Phf5a, Mrpl42, Snf8, Gm28661, Tmem201, Jak3, Arpc1a, Snx12, Tcp1, Kdg4, Taf11, Gm10443,
Fundc2, Apobec3, Mrap, mt-Nd1, Fus, Atp8b5, Myl6b, Lxn, Rpl24, Ndufb5, Cyb5r3, Ndufab1, Chmp2a, Ywhaq, Hmgn1, Ginm1, C1rl, Psmg1, Bola3, Orm1, RP23-220F20.2, Sema4g, Phkg1, Ube2i, Osgin1,
Ndufa12-ps, Hddc2, Cox5b, Greb1, Tbc1d7, Cox14, Mrpl15, Cox5a, Gm10263, Nbdy, Usf2, Esd, Ndufc1, Rpl6, Ndufa5, Mtfr1l, Bag1, Leprotl1, Smim19, Timm23, Kti12, Aven, Prr5, Ak2, Dbi,
Ndufs3, Mrps21, Svbp, Eif4e2, mt-Nd5, Dgat1, Atp5pd, Ndufs6, Gdi1, Phospho1, Tpgs2, Dym, Pxmp2, Mrpl18, Glrx5, Snrpf, R3hdm4, Cox19, 1700056E22Rik, Ca3, Gars1, Fdx1, Retn, Ccdc3, Atp5po,
Chchd7, Elp6, Stx4a, Dynll2, Ube2v1, Rps6, Dcst2, Desi1, Ppa1, Timm17a, Col7a1, Tsg101, Ccdc163, Mc2r, Mrpl35, Vti1b, Acaa1b, Rab3ip, Uqcc3, Churc1, Cdo1, Atp5mc3, Gng2, Zfp219, Gsta4,
Mgst2, Rps2-ps10, Haus1, Phb2, Dynll1, Mpc2, Kcmf1, Dgat2, Ubl5, Gm29666, Slc25a20, Prxl2a, Tmem240, Ube2c, Ndufb6, Kcnk3, Lamtor5, Snrpg, Pak4, Pck1, Dpy30, Emc9, Dbp, Fam162a

Down-regulated or lower (250):
Abcb10, Abhd2, Abi1, Abr, Abtb2, Acvr1, Adamts1, Adar, Agk, Agrn, Ak1, Aldh1l2, Alyref, Angpt1, Anln, Apbb2, Aqp1, Arfgap3, Arsb, Arsj, Atad5, Atp8b2, B4galt5, Bdnf, Bmf,
Bsdc1, Cald1, Calu, Camk2g, Cbfa2t2, Cbx3-ps6, Ccar2, Ccn1, Cd44, Cdh11, Cdyl, Clca3a1, Clint1, Cln5, Clstn1, Cnnm4, Col12a1, Col4a5, Col5a2, Cpne1, Crbn, Ctsk, Ctsl, Cyth3, Dcun1d2,
Dhx58, Dlg3, Dnaja3, Dnajb5, Dnmt1, Dock1, Dr1, Dse, Edil3, Edrf1, Eloa, Enpep, Enpp2, Ensa, Epb41l2, Epn2, Eps8, Errfi1, Faf2, Fbln2, Fbxo25, Flt1, Fn1, Fndc3a, Fndc3b,
Foxred2, Frmd6, Fstl1, Fzd1, Galk2, Gdpd2, Gem, Ggta1, Gin1, Gja1, Glt8d2, Glyr1, Gm10171, Gm2026, GM20388, Gm5776, Gm7887, Gosr1, Gramd4, Grem2, Gtf2e1, Gtpbp2, Gulp1, Gvin2, H60c,
Hmgcr, Hp1bp3, Hyou1, Idh1, Ifngr2, Iigp1, Il1rap, Ilf3, Ing1, Ing5, Insig1, Ints12, Ipo8, Irgm2, Itch, Itgav, Kirrel1, Klf10, Klf5, Klhl5, Klhl7, Klhl9, Kremen1, Lbr, Lipg,
Lox, Loxl3, Lrig1, Lrig3, Lss, M6pr, Mamdc2, Matn2, Matr3, Mau2, Mbtps1, Med22, Mex3c, Mex3d, Mideas, Mmp11, Mgat2, Mras, Mrc2, Narf, Ncstn, Nfkb1, Nipsnap3b, Nrp1, Nudcd1,
Nup98, Olfml2b, Osmr, Ostn, Pam, Parp8, Pcyt1b, Pdcd6ip, Pdcl, Pdgfc, Pdia4, Pdk4, Pfdn4, Pgm1, Pgpep1, Pi4kb, Pip5k1a, Pja2, Plat, Plekhf1, Plekho1, Plk2, Plpp3, Pms1, Poldip3,
Polh, Ptk7, Pxk, Qrich1, Rab31, Rab43, Rad21, Rai14, Rbm15b, Rbm7, Reck, Rest, Rnf216, Rpl14-ps1, Scara5, Sec24d, Selenof, Sema3c, Serinc5, Serpinb9, Serpine1, Sesn1, Sft2d1, Shc1, Slc39a14,
Slc8a1, Socs5, Sox9, Sp100, Spidr, Spin4, Spry2, Spry4, St6gal1, Stat5b, Sun1, Tbc1d1, Tbc1d14, Tfdp1, Thbd, Thbs2, Tlr2, Tm9sf1, Tmem164, Tmem237, Tnc, Tnfrsf10b, Tnfrsf1b, Tob2, Tollip,
Tor1aip1, Tpbg, Trp53bp2, Tspan9, Ttc5, Tubgcp3, Tvp23a, Txnip, Tyro3, Vasn, Vcam1, Vgll4, Vldlr, Vps26c, Vwa5a, Wdr48, Wdr82, Xxylt1, Ywhag, Zfp12, Zfp235, Zfp251, Zfp324, Zfp46, Zfp862-ps

Study: GSE152724
